# Clonidine (hydrochloride)_CHP-212

Organism: Homo sapiens
Source: Harmonizome dataset Tahoe Therapeutics Tahoe 100M Perturbation Atlas
Set type: drug perturbation
Association: gene-drug perturbation associations by differential expression of gene following drug perturbation
Measurement: gene expression by RNA-seq

Clonidine (hydrochloride) perturbation in CHP-212 cell line (Tahoe Therapeutics)

Increased expression (100):
VCL FMN1 TLE4 ZSWIM6 MYH9 MYCN HNRNPA2B1 HSP90AA1 RNF213 LSAMP EIF1 EXT1 RPL23 HSP90AB1 TPM1 LGR5 STK38L GLCCI1 VMP1 PDE10A EGR1 TPST1 MCL1 RPS12 THBS1
RPS2 MYO1E DDX5 HSP90B1 SRRM2 PLPP1 ASPH ACTG1 FERMT2 HUWE1 STAT1 KLHL13 PDLIM5 NPAS2 ARID5B FNDC3A HSPA8 RPS6 RET CTNND1 FAM107B HIVEP2 PRKAR1A MED13 EEF2
PITPNC1 TPM4 PPP1R15A ACTN1 CD55 HOMER1 NR4A3 PDE3A SIK2 TENM4 ITGAV NFE2L1 B2M ITPRID2 SET EGFR BRD2 HSPD1 RPL35A RIGI DNAJA1 SPTAN1 CRH COL4A1 HNRNPA1
RPS27A MAN1A1 PARP14 PNN BCAS3 YWHAZ RPS17 CHD4 TBX2 EEF1G MYL6 LIMA1 ARIH1 TCF7L2 FHL2 LOC102724023 HNRNPH1 SLIT2 RPL26 IMMP2L HNRNPC DNAJC5 STAT3 ZNF644 FLNA

Decreased expression (100):
IGF2, DDX1, NRG1, GULP1, GAPDH, MAP1B, SOS1, LINGO2, VIM, REV3L, NDRG1, COL1A1, LIMCH1, HELZ, GDF15, RBPJ, FAM13A, ZBTB20, AKAP12, SYT1, COL4A5, GOLGA4, COL3A1, SCN9A, WDR45B,
MEF2A, NPEPPS, ZNF804A, STARD4, SCD, ZNF292, B3GALT1, PLEKHA5, CDH10, TANC2, MDM2, NUFIP2, BRWD1, MAML2, P4HB, LCORL, P4HA1, RBMS3, TAF1D, SLC25A37, GLG1, SLC8A1, TENT5A, USP3, AHR,
NCAM2, PLCB1, TOP2A, COPA, LRFN5, UBA6, SRP54, SEC31A, CD36, CACNA2D1, CLINT1, STC1, SETD5, BCAT1, CADM1, SSH2, BMPR2, KDM2A, NBEA, USP34, UNC5C, MARCHF6, GBE1, FNBP1, DCAF7,
PRKRIP1, MBD5, GPC5, CDC27, HIP1, ARHGEF12, ACBD3, C1orf21, RTN4, DYNC2H1, MAP3K2, RPS6KC1, NREP, IARS1, SPAG9, SEC24D, PHLDA1, DLC1, CDH2, USP9Y, GNA13, DLG1, HSPA5, PIBF1, WSB1
